RIPK3
Homo sapiens, Harmonizome dataset LINCS L1000 CMAP CRISPR Knockout Consensus Signatures

receptor-interacting serine-threonine kinase 3. The product of this gene is a member of the receptor-interacting protein (RIP) family of serine/threonine protein kinases, and contains a C-terminal domain unique from other RIP family members. The encoded protein is predominantly localized to the cytoplasm, and can undergo nucleocytoplasmic shuttling dependent on novel nuclear localization and export signals. It is a component of the tumor necrosis factor (TNF) receptor-I signaling complex, and can induce apoptosis and weakly activate the NF-kappaB transcription factor. [provided by RefSeq, Jul 2008] (NCBI Entrez Gene Database, 11035)

Link: https://ncbi.nlm.nih.gov/gene/11035
Set type: gene perturbation
Association: gene-gene associations by differential expression of gene A following perturbation of gene B
Measurement: gene expression by L1000 assay

Increased expression (249):
XIC, NIBAN1, IFI27, DHRS2, CLU, CCN3, LSM5, TFPI2, CRYAB, TGFBR3, PEG10, IL6R, GNG11, SGCE, EIF5A, MBOAT7, GPNMB, ALCAM, SST, F13A1, SRPX, PTN, DLK1, EPHX1, LGALS1,
FAM110B, PITX3, STAB1, MAGEA3, CCNA2, FABP4, B4GALT5, MT1M, PXDC1, AQP3, HSPA2, MFAP3L, TIMP1, AMOTL2, HMOX1, DEFB1, CFD, SPON2, SLC7A5, RGL1, SDCBP, GSTM3, EMX2, RIPOR2, MAGEA12,
BIK, TRIB3, STIP1, MXRA7, ARHGAP29, TAC1, DNAJB1, ADAMTS1, CDKN1A, MSX1, MIR22HG, QSOX1, THBS1, QKI, PLTP, TARP, UPP1, TCEAL9, PEA15, HOMER3, RNASE1, SOCS2, CX3CR1, IFIT2, PIGT,
IFI6, GRN, FASTKD5, LAPTM4B, MME, TENT5A, CD36, VGLL4, FOSL2, LYPD1, MALT1, SYBU, LAMP1, FBLN5, GSK3B, PRSS8, PON2, ATF3, ARL6IP5, LUM, P2RY14, BAD, NOTCH2, FOSL1, UBA1,
PIK3R1, TSPYL5, ATP2B1, COL14A1, STK3, SLIT2, ADRA2A, CAPN2, RAB11FIP2, ACTN4, NOTCH2NLA, HACD2, KRT14, PENK, PDGFD, SYNE1, SLC43A3, PRAME, ABCB1, UBE2E3, IFRD1, AKR1B1, ECM1, ATP6V0E2, MXI1,
IL1R1, LAMB3, HSPA1A, SNAI2, AHR, CTSA, PMP22, CPB1, PLAT, RCAN1, PLEKHB1, OXTR, MMP7, DCLK1, CLGN, NCOA1, MYH9, SLC38A1, APLP2, PGAM1, PIK3CD, FADS3, TMBIM6, NPY1R, JMJD6,
SEMA5A, PDGFRA, PPP1R14B, CLEC3B, ASNS, CA2, S100A2, ZEB2, RNF167, SH3BGRL3, SQSTM1, HOMER1, KRT7, GULP1, MAFF, AXL, C1QB, TNNC1, HEATR1, ANK2, TCL1A, GGH, FKBP9, P4HA2, CLEC2B,
LGALS3BP, CMTM6, PEG3, CCDC86, MAGED1, PPIF, CYB5R1, RUNX3, G3BP1, CALCA, PLD3, DRAP1, LAMP2, ZNHIT6, LPIN1, TNNT1, ABCA8, KCNE4, CXCL12, EMP1, UGT2B28, SLC18A1, GNG5, TP53BP2, UBR4,
KRT5, MRPS28, SPOCK1, PDE2A, ADGRG2, GLIPR1, ELAPOR1, RRAGC, EGR3, SGPL1, KRT18, CPM, KLF6, TMEM100, RUBCN, ACTN1, BCAT2, COX6C, BANF1, AREG, FOLR1, PFN2, PKIG, LAMB2, TFPI,
KLHL21, MAGEA1, GADD45A, STC2, TNFRSF1A, SERHL2, PPP1R3C, GLDC, CDH2, MBL2, GFOD3P, FAM13B, EMP3, JAG1, FGF13, SLC7A11, AZGP1, SASH1, FGFR1, TMBIM1, TNFRSF10B, PSAP, CDH6, TNFAIP3

Decreased expression (249):
PCNA, RPS4Y1, OXA1L, LTF, S100A8, TFF1, NTS, S100A9, RARRES1, KDM5D, PBX1, RGS10, SCD5, CEACAM5, CXCL5, TMSB15A, SNX5, EIF1AY, SLC6A14, PCLAF, ELP1, LMO3, TIMM9, IDH2, LTA4H,
TMEM230, TESC, CA12, GALNT12, PTCH1, TYMS, PWP1, FERMT1, S100A7, PLN, DERA, ACOT13, MGP, IGBP1, S100A12, SLC27A2, POLE2, NREP, SFTPB, MCM6, IVNS1ABP, NPR3, TIA1, NUDT11, NID2,
CHD9, ATP11B, TRAPPC3, MMP12, TM4SF4, MUC5AC, F5, EPB41L4B, FZD7, CD38, B3GNT2, OLFM1, GINS2, PLCB4, MECOM, RAD23B, CEMIP, SCD, COMMD3, ERAP2, GJA1, MUC5B, ISOC1, CDS1, SEPHS1,
GSE1, NMRK1, DMBT1, TMEM38B, METAP2, CDKN2A, NEBL, ALDH3A2, NFE2L3, SLPI, SLC25A6, RPL35, SNRPA, MPZL2, EIF4B, AOPEP, RPL14, FXYD3, SFTPA2, VSNL1, HAUS4, CDT1, NQO2, HNRNPA1, LXN,
RAI14, HSD17B4, PON3, POSTN, GPX2, CYP4F3, CLNS1A, RGCC, EEF2, RMND1, SNHG32, ZMYM2, ALDH3A1, LETMD1, IPO7, ACTG2, BCAS3, GTF3A, CADPS2, CSGALNACT1, RBMX, DHRS3, NUP85, EHBP1, COL4A3,
TARBP1, INSM1, GAL, GNAQ, RXYLT1, CHGB, STAM, HLA-DOB, TSHR, PRC1, MRPS27, OCRL, NCK1, EML4, RBBP4, SLC4A4, ESD, H2AC25, BPHL, CDH17, CEACAM6, C14orf132, SNRPB, CDKN1B, ELP4,
SLCO4A1, MCM2, TRIM2, SPRED2, ARMCX2, ZNF423, FA2H, NME4, VPS28, HMGB2, PXMP2, POLR1D, HSD17B6, TLK2, ZNF277, CD200, DHTKD1, LAMA4, DCUN1D4, AGTR1, IMPA2, SH3YL1, TRIB2, PDLIM3, KLHL23,
BEX1, PLK1, FDX1, TPSAB1, SERPINA1, CEP15, AUH, LMNB1, DPH5, ZNF204P, NUP37, SDC2, PSMD10, WNT5A, AKAP1, CNN1, CSRP3, ASMTL, ASAP2, CETN2, HOPX, NCBP1, EIF3E, CCNB1IP1, RAB40B,
UQCRC2, CRNKL1, C2CD5, HIGD2A, POU2AF1, KIF20A, ACAA2, CTSE, FBXW2, SERPINB3, TFF3, ANG, PCMTD2, RPL13, KIF15, CD1A, GRIA2, CD55, DNAJB9, UFSP2, GSAP, ABHD17B, TUBD1, CD48, MARCKSL1,
RPS8, PLEK2, GYPC, DYRK4, DDX10, AKT3, ALG5, DHPS, PRG2, KNTC1, ABCG2, SULT1C2, PAGE4, FOXF1, MRPS18B, RPL10, DEPTOR, ACOX2, ENOPH1, ZMYM3, TNC, CBX5, NDNF, SLC26A4
